# CPC006 SNUC4 6H-phorbol-12-myristate-13-acetate (pma)-10.0

Organism: Homo sapiens
Source: Enrichr library LINCS L1000 Chem Pert
Set type: genes differentially expressed after treatment with a drug or compound
Resource: https://clue.io/

Up-regulated or higher (117):
- ABCA5 (ATP binding cassette subfamily A member 5)
- ABCA6 (ATP binding cassette subfamily A member 6)
- ACTG1 (actin gamma 1)
- ADAM22 (ADAM metallopeptidase domain 22)
- ADM (adrenomedullin)
- ADRB3 (adrenoceptor beta 3)
- AKIRIN2-AS1
- AKR1A1 (aldo-keto reductase family 1 member A1)
- AKR1B1 (aldo-keto reductase family 1 member B)
- AKR1C1 (aldo-keto reductase family 1 member C1)
- AKT3 (AKT serine/threonine kinase 3)
- AMIGO2 (adhesion molecule with Ig like domain 2)
- ANXA2P1 (annexin A2 pseudogene 1)
- ANXA2P2 (annexin A2 pseudogene 2)
- AP1M2 (adaptor related protein complex 1 subunit mu 2)
- APMAP (adipocyte plasma membrane associated protein)
- ARHGAP25 (Rho GTPase activating protein 25)
- ARHGAP28 (Rho GTPase activating protein 28)
- ARID1A (AT-rich interaction domain 1A)
- ARMC9 (armadillo repeat containing 9)
- ASMTL-AS1 (ASMTL antisense RNA 1)
- ASRGL1 (asparaginase and isoaspartyl peptidase 1)
- ATG9A (autophagy related 9A)
- ATP2B1 (ATPase plasma membrane Ca2+ transporting 1)
- ATP2B4 (ATPase plasma membrane Ca2+ transporting 4)
- ATXN10 (ataxin 10)
- BAP1 (BRCA1 associated deubiquitinase 1)
- BCL10 (BCL10 immune signaling adaptor)
- BCL6 (BCL6 transcription repressor)
- BCLAF1 (BCL2 associated transcription factor 1)
- BDH2 (3-hydroxybutyrate dehydrogenase 2)
- BTD (biotinidase)
- C5 (complement C5)
- CACNA1G (calcium voltage-gated channel subunit alpha1 G)
- CACNG5 (calcium voltage-gated channel auxiliary subunit gamma 5)
- CARMIL1 (capping protein regulator and myosin 1 linker 1)
- CAV1 (caveolin 1)
- CAV2 (caveolin 2)
- CCDC106 (coiled-coil domain containing 106)
- CCDC25 (coiled-coil domain containing 25)
- CCHCR1 (coiled-coil alpha-helical rod protein 1)
- CCL18 (C-C motif chemokine ligand 18)
- CCL25 (C-C motif chemokine ligand 25)
- CCND1 (cyclin D1)
- CCR9 (C-C motif chemokine receptor 9)
- CDC40 (cell division cycle 40)
- CDC45 (cell division cycle 45)
- CDH4 (cadherin 4)
- CDHR1 (cadherin related family member 1)
- CDK8 (cyclin dependent kinase 8)
- CEP85 (centrosomal protein 85)
- CERS4 (ceramide synthase 4)
- CILP (cartilage intermediate layer protein)
- CMAS (cytidine monophosphate N-acetylneuraminic acid synthetase)
- COL1A1 (collagen type I alpha 1 chain)
- CREB3L1 (cAMP responsive element binding protein 3 like 1)
- CYP39A1 (cytochrome P450 family 39 subfamily A member 1)
- DCTD (dCMP deaminase)
- DDIT4 (DNA damage inducible transcript 4)
- DICER1 (dicer 1, ribonuclease III)
- DKK3 (dickkopf Wnt signaling pathway inhibitor 3)
- DLEC1 (DLEC1 cilia and flagella associated protein)
- DUSP3 (dual specificity phosphatase 3)
- EDEM3 (ER degradation enhancing alpha-mannosidase like protein 3)
- EHD1 (EH domain containing 1)
- EIF1AX (eukaryotic translation initiation factor 1A X-linked)
- ENPP1 (ectonucleotide pyrophosphatase/phosphodiesterase 1)
- EPB41L3 (erythrocyte membrane protein band 4.1 like 3)
- ERLIN1 (ER lipid raft associated 1)
- FAM184A (family with sequence similarity 184 member A)
- FPGS (folylpolyglutamate synthase)
- FZD1 (frizzled class receptor 1)
- GABRA3 (gamma-aminobutyric acid type A receptor subunit alpha3)
- GNB1L (G protein subunit beta 1 like)
- GTF2F2 (general transcription factor IIF subunit 2)
- H2BC8 (H2B clustered histone 8)
- HEBP1 (heme binding protein 1)
- HEMK1 (HemK methyltransferase 1, mitochondrial release factors N(5)-glutamine)
- HLA-C (major histocompatibility complex, class I, C)
- HLA-DRA (major histocompatibility complex, class II, DR alpha)
- HLF (HLF transcription factor, PAR bZIP family member)
- HLTF (helicase like transcription factor)
- HNF4G (hepatocyte nuclear factor 4 gamma)
- HNRNPAB (heterogeneous nuclear ribonucleoprotein A/B)
- IL22RA1 (interleukin 22 receptor subunit alpha 1)
- ILK (integrin linked kinase)
- ITCH (itchy E3 ubiquitin protein ligase)
- KBTBD2 (kelch repeat and BTB domain containing 2)
- KIF5C (kinesin family member 5C)
- KLF3-AS1 (KLF3 antisense RNA 1)
- KLK13 (kallikrein related peptidase 13)
- L1CAM (L1 cell adhesion molecule)
- LHCGR (luteinizing hormone/choriogonadotropin receptor)
- MARS1 (methionyl-tRNA synthetase 1)
- MTMR1 (myotubularin related protein 1)
- NOTCH1 (notch receptor 1)
- OGFRL1 (opioid growth factor receptor like 1)
- PCCB (propionyl-CoA carboxylase subunit beta)
- PGGT1B (protein geranylgeranyltransferase type I subunit beta)
- PHGDH (phosphoglycerate dehydrogenase)
- PKP3 (plakophilin 3)
- PNLIPRP1 (pancreatic lipase related protein 1)
- PNMA2 (PNMA family member 2)
- PRKAR1A (protein kinase cAMP-dependent type I regulatory subunit alpha)
- PSMD9 (proteasome 26S subunit, non-ATPase 9)
- RAB11FIP2 (RAB11 family interacting protein 2)
- RITA1 (RBPJ interacting and tubulin associated 1)
- SH3BP5 (SH3 domain binding protein 5)
- SLC27A3 (solute carrier family 27 member 3)
- SPACA9 (sperm acrosome associated 9)
- TLCD3A (TLC domain containing 3A)
- TMEM230 (transmembrane protein 230)
- TRIM13 (tripartite motif containing 13)
- VAV3 (vav guanine nucleotide exchange factor 3)
- ZNF821 (zinc finger protein 821)
- ZNF83 (zinc finger protein 83)
- ZNF862 (zinc finger protein 862)

Down-regulated or lower (53):
- ACTL7A (actin like 7A)
- DDX19A (DEAD-box helicase 19A)
- DPP6 (dipeptidyl peptidase like 6)
- UBE3C (ubiquitin protein ligase E3C)
- ATF7IP (activating transcription factor 7 interacting protein)
- EPRS1 (glutamyl-prolyl-tRNA synthetase 1)
- CCL18 (C-C motif chemokine ligand 18)
- MRPL15 (mitochondrial ribosomal protein L15)
- ADRA1A (adrenoceptor alpha 1A)
- ASAH1 (N-acylsphingosine amidohydrolase 1)
- NPEPL1 (aminopeptidase like 1)
- SPINK2 (serine peptidase inhibitor Kazal type 2)
- BRWD1 (bromodomain and WD repeat domain containing 1)
- C14orf93 (chromosome 14 open reading frame 93)
- CYP1A1 (cytochrome P450 family 1 subfamily A member 1)
- KDELR2 (KDEL endoplasmic reticulum protein retention receptor 2)
- PMP22 (peripheral myelin protein 22)
- HTR3A (5-hydroxytryptamine receptor 3A)
- COPB2 (coat protein complex I subunit beta 2)
- SOX11 (SRY-box transcription factor 11)
- RBM48 (RNA binding motif protein 48)
- FOXG1 (forkhead box G1)
- OR1D2 (olfactory receptor family 1 subfamily D member 2)
- LMF2 (lipase maturation factor 2)
- PLSCR2 (phospholipid scramblase 2)
- EFCAB14 (EF-hand calcium binding domain 14)
- SHB (SH2 domain containing adaptor protein B)
- GDI2 (GDP dissociation inhibitor 2)
- DNTTIP2 (deoxynucleotidyltransferase terminal interacting protein 2)
- FASTKD1 (FASTK mitochondrial RNA regulator 1)
- POP4 (POP4 ribonuclease P/MRP subunit)
- CAPN2 (calpain 2)
- ITGA8 (integrin subunit alpha 8)
- PLSCR1 (phospholipid scramblase 1)
- CRK (CRK proto-oncogene, adaptor protein)
- CYP1A2 (cytochrome P450 family 1 subfamily A member 2)
- KAT8 (lysine acetyltransferase 8)
- PRSS23 (serine protease 23)
- RPL39L (ribosomal protein L39 like)
- MAPKBP1 (mitogen-activated protein kinase binding protein 1)
- NPBWR2 (neuropeptides B and W receptor 2)
- REEP4 (receptor accessory protein 4)
- NPRL3 (NPR3 like, GATOR1 complex subunit)
- ALMS1 (ALMS1 centrosome and basal body associated protein)
- CRYZ (crystallin zeta)
- AMOT (angiomotin)
- NCK2 (NCK adaptor protein 2)
- IL16 (interleukin 16)
- EVA1B (eva-1 homolog B)
- FBXO5 (F-box protein 5)
- ASAP1 (ArfGAP with SH3 domain, ankyrin repeat and PH domain 1)
- POU4F2 (POU class 4 homeobox 2)
- EPS8 (EGFR pathway substrate 8, signaling adaptor)
